Gene list: NMRK2
Species: Homo sapiens
Database: Harmonizome dataset LINCS L1000 CMAP CRISPR Knockout Consensus Signatures
Description: nicotinamide riboside kinase 2.  (NCBI Entrez Gene Database, 27231)
Link: https://ncbi.nlm.nih.gov/gene/27231
Set type: gene perturbation
Association: gene-gene associations by differential expression of gene A following perturbation of gene B
Measurement: gene expression by L1000 assay

Increased expression (250):
PUF60, EPCAM, SCGB2A1, RPS4Y1, NTS, S100P, TXNDC9, PROM1, ASRGL1, SPINT2, SELENOP, NUSAP1, HPRT1, UCP2, PRKAR2B, CYBA, TNNT1, CDH1, CLU, TMT1A, CRIP1, DLK1, EAF2, F2RL1, TACSTD2,
UPK1B, AHCY, PBX1, THYN1, NAT1, ALDH1A1, GRAMD1C, PODXL, HMGB3, CLDN10, CCDC85B, FGFR3, RBBP8, RBM47, KRT23, KRT19, ESR1, MNAT1, TUBA1A, SPRY1, ARL3, PTK2, COL4A3, ICA1, GPX3,
NPY1R, TIMM8B, MARCKSL1, RAMP1, KLK6, SYT1, ADH5, HPGD, MDK, CETN2, TSPAN13, DDX10, UCHL1, TESC, AMH, CLDN3, ITM2C, SERPINB9, CTSH, FCGBP, SPA17, CKS2, SNCA, PFDN5, EIF1AY,
FOXG1, MUC16, COL4A5, GUCY1A1, ICAM2, SLC39A4, PHYH, LGR4, PEG3, NT5E, FAM107A, RGS5, IGFBP2, THY1, ARMCX6, IMPACT, BBLN, PIP5K1B, LEFTY1, LRIG1, NIPSNAP2, SPARCL1, LXN, GREB1, BIRC5,
COLEC11, RAB25, SLC15A2, SCAND1, ALCAM, PIR, MSMO1, CHODL, COL4A6, IGF1, OLFM4, PTP4A3, AKR1C3, TSPYL5, EMX2, COX7B, PTPRN2, NEBL, L1TD1, ATG3, LY6H, TADA3, CP, LDLRAD4, NDUFB1,
LSM1, ESRP1, GPR37, CALB1, NDUFV2, GRB14, UROS, PPA2, RARRES1, SMARCD2, LSM4, SCGB1D2, KCNJ16, SLC47A1, HOPX, TMEM126B, LMO2, SORL1, MEIS1, FZD5, PLPP3, VRK1, UGCG, NSL1, SLC27A2,
FST, ARPC4, RPA3, MMRN1, KRCC1, TM7SF2, TXNIP, CAPZA2, MYB, TMEM38B, NDUFB7, PER2, NANOG, TMEM106B, PSMD10, CEACAM5, HMGA1, PKIG, SEPHS1, GRB7, GUCY1B1, STXBP6, SCG5, TSNAX, LRRN3,
PAH, MYCL, PLK1, CYC1, HPF1, F2R, PDZK1, RBM7, STEAP1, CELSR2, OXTR, MUC5AC, EYA2, POLR2G, METTL5, ANO1, COL18A1, HAMP, ID4, HIGD1A, THBS1, GNG10, PRPF4, CUTC, FGB,
MEF2C, BANF1, LAPTM4B, NRGN, DNALI1, APOC2, EPHA4, AQP4, BANK1, RIMBP2, MED7, ATP5MG, GINS1, PCNA, POLE2, ELF3, ITGB3BP, CAMLG, MPZL2, CDKN3, TMEM160, FTH1, CCK, RFK, FRG1,
MANSC1, PRDX3, CASP10, CD48, H2AC25, SLPI, MTERF3, E2F2, METRN, TADA2A, C11orf71, HADHA, NPY, PLEKHF2, DEPTOR, MRPL58, AGTR1, GOLGA7, PTEN, IL17RB, RPL13, NUP37, GRIA3, RLN2, AK4

Decreased expression (250):
DNAJA3, XIC, IL32, PMP22, ANKRD10, LYST, IL7R, COL11A1, TENT5A, NIBAN1, MAP4K4, LEF1, TRIB3, CHAC1, RTN4, LGALS3BP, TGFBI, IRS2, CCL5, ALDH7A1, IFI44L, NOTCH2, RHOBTB3, ITGA6, HEATR1,
PRF1, XPO7, SERTAD2, TNFRSF10B, MYBL1, IGSF3, FNDC3B, TARP, SERPINA3, PKIA, PARP4, SPOCK1, RNH1, GLS, SUPV3L1, MIA, NVL, LAMA4, AMOTL2, SLC38A1, FOXD1, BTN3A3, NID1, MYO1B, NR3C1,
PPP1R3C, ATP9A, SPEN, FZD2, PLBD1, CD99, LPIN1, LAMP3, SELENBP1, HK2, SNX7, ZEB2, S100A10, PLS3, ADIPOR2, IFI44, FOSB, STEAP3, SERPINB2, C1S, PDZK1IP1, TNFRSF1A, KIF20A, SPR, PCOLCE,
ZEB1, CMAHP, GZMK, STAM, RHOB, FBLN1, STK10, DLX2, CD320, STAT6, DDR2, RAI14, DCT, CD55, IL2RB, PGGHG, ACD, CADM1, ABCA8, H2BC12, TGFBR3, DYNLL1, GAS1, DIAPH1, PACSIN2,
GPRC5A, SLC7A6, GZMA, SLC39A14, GSPT1, INHBA, IFITM3, SERPING1, PXDN, STC1, LRRC15, IGF2R, MOCOS, FMOD, SHOX2, ADARB1, UTP14A, SH3BGRL3, SLC36A1, DENND5A, SNX10, NCSTN, FRS2, SLC35D1, ZFAND5,
CCNA2, CEL, CD3D, HOXB7, ZHX2, COL15A1, IL24, GBP2, MX1, ACSL1, LCP1, PMM2, DDX3X, CAV2, IFIT3, ATP1A1, AIM2, CTSE, CXCL10, DRAM1, SLC1A3, NOP2, AP3D1, RPIA, MDFIC,
SLC5A6, IL13RA2, USP34, DUSP1, IFI16, WNK1, CD8A, KCTD9, LPIN2, EGR1, ATAD2, SLC43A3, EPHA3, IFFO1, KLF6, CTNNAL1, GZMH, TMPRSS2, ASNS, OLFML2A, WLS, RETREG1, ATP6V1B2, FYB1, TGOLN2,
CRYBG1, TM4SF1, PHB2, ETS1, COL6A2, TNFRSF9, CHST3, VAMP1, PIEZO1, TBC1D31, HLA-DPA1, CRABP2, SFTPC, PIK3CD, MKNK2, KIF23, KANK1, RAB8A, EPB41L3, PAX6, SACS, AKAP9, PLEKHF1, GFPT2, NR4A2,
RTN2, DOCK10, YBX3, NUP160, PCGF3, CCP110, HSPB8, SLC35G2, ABTB2, MRC2, UNC13B, RBMS1, DGKD, LAMB1, TFRC, DUSP2, VLDLR, RREB1, RAB7A, MICAL3, PDLIM2, P3H2, SOWAHC, HUWE1, PLXNB2,
COL6A1, BCAP31, SLIT2, ACLY, RAD23B, RUNX3, HSPA6, CACNA2D2, KCNS3, ATF7IP, IARS1, STK26, TENM3, TLR4, DST, KAZN, SLC7A1, DPYSL3, NDRG1, DSE, GOLM1, ASS1, HSP90AB1, QSOX1, PLXND1
